Organism: Mus musculus
Source: Enrichr library RNAseq Automatic GEO Signatures Mouse
Set type: genes differentially expressed between conditions of a GEO RNA-seq study

Up-regulated or higher (249):
Klk1, Hopx, Cbr3, Cldnd1, Ifit1bl1, Acad11, Slc35b2, Itpkc, Foxd2, Themis3, Pigr, Tac1, Gm17084, Clca3b, Gdf10, Acadvl, Cpt1a, Spata2, Gm1123, Sval1, Gm29609, Dda1, Pcnx4, Slc30a10, 2300002M23Rik,
Retn, Gm28439, B3gnt2, Npr3, Ypel3, Rnf186, Txnl4a, Neurl3, Ccdc71l, Rgcc, Lpcat1, Kitl, Aldob, Abhd6, Cfd, Igkv1-135, Slurp2, Prr18, Midn, Gm7887, Amd-ps3, Klk14, Upk3b, Aqp4, Gm10273,
Bet1l, Ebp, Bcar1, Ost4, Epn3, Cd177, Degs2, Rnaset2a, S100a8, Reg4, Ccl6, Glrx, Acadl, C2cd4a, Cpm, Slc39a4, B3gnt7, Grcc10, Dpep1, Duox2, Erlin1, Tmem238l, Gm3436, B430305J03Rik, Cers6,
Clca4b, Epha2, mt-Atp8, Gprc5a, Apobec1, Fndc5, B3galt2, Hp, Mt1, AA986860, Fbxo36, Borcs6, Fndc9, Adk, Bsdc1, Cyp2d10, Ube2g2, Nxpe4, Maml1, Arln, Gm8492, Cebpd, Fut8, Il36a, Spdef,
Duoxa2, Isoc2b, Insl5, Mkks, Bicdl2, Ndn, Mgat4c, Slpi, Ltf, Ccl28, Ormdl2, Cystm1, Slc7a10, Lsr, Erdr1x, Ddr1, Per1, Plin1, Paqr8, Fbxl14, Casp4, Gatm, Tnip3, Dok4, Rhob,
Chgb, BC030870, Muc13, Tnfaip3, Mrps6, Sowahb, Misp3, Rap2a, Polr1c, F11r, Sh3bgrl3, Slc13a2, Ctse, Hmgcs2, Zc3h12a, Tgoln1, Efhd2, Nccrp1, Pdia5, Ggh, Mov10, Chga, Map3k11, Slc66a2, Snip1,
Rep15, Slc16a5, Adipoq, Kalrn, Nectin2, Angptl4, Sgk1, Hrh1, Rhoc, Bcl3, Tff3, Lhfpl2, Lurap1l, Arg1, B3galt5, Gm7334, Cxcl5, Cxadr, Ethe1, Slurp1, Clca1, Rhog, Trim25, Crb3, Atoh1,
Tph1, Clic1, Klb, Foxa3, Tmcc3, Kpna2, Tiparp, Cpt2, P2rx4, Cldn4, Efnb1, Ocln, Pck1, Pdk4, Tm4sf20, Serpina3c, Defb14, Tmem181b-ps, Etv4, Nxpe2, Lasp1, Scin, Paqr4, Plekhh3, Gm14292,
Creb3l1, Prss30, Sdcbp2, Cd82, Chst4, Ets2, Ppp1r11, Cttnbp2nl, Tnfrsf21, Sprr2d, Slc9d1, Nnt, Sord, Akr1b8, Mgat1, Cdx2, Bahd1, Ppdpf, Cidec, Hadhb, Cnfn, Ndel1, Gm29791, S100a9, Stard3nl,
Rhpn2, Mfhas1, Gorasp1, Aadac, Rgs1, Fzr1, Slc9a3, Mxd1, Loricrin, Entrep1, Chchd4, Erf, Agpat4, Dynlt1b, Hsd17b11, Fabp4, Efnb2, Galnt10, Lep, Smg8, Cblc, Ffar4, Ciao2b, Adipor2

Down-regulated or lower (250):
Rbak, Gsta5, Rsrp1, Gm14914, Scd2, Snn, Slc1a2, Akap8, Gm14735, Trim39, Cmah, Prr9, Zfp101, Tmem254, Srek1, Pnisr, Gm6483, Spaca7b, Tgfbr3l, Gm16181, Rbmx, Gprc5d, Chrna10, Igkv14-111, Uvssa,
Gabrb2, Krtap10-33, Krt26, Or51e2, Vcam1, Gsta1, Krtap10-27, Stil, Gm42927, Syt8, Wnt5b, GM21750, Srebf1, Gm14288, Il4i1, Rbm33, Gm10653, Gm8113, RP23-56A14.8, Oas1b, Trabd2b, GM21897, 1700007E05Rik, Gapdhrt, Ttc14,
Tchhl1, Gm17132, Gm42718, Siglech, Abca1, Rccd1, Itga8, Vpreb3, Eps15l1, Gm11960, Nxf1, 6820431F20Rik, Map4k1, Gm7353, Clu, Pde6h, Bid, Nlrp9b, Dsg4, Krtap5-2, Taf1, Gm4553, Lca5l, 9930111J21Rik2, Dkk2,
Ccdc14, Zfp512b, Krtap5-5, Chst3, Cd200l1, Serinc4, Ighv1-7, Fcrla, Ltbp2, Kctd18, Slc6a1, Krtap17-1, Krt25, Tchh, Serpina1e, Dclre1c, S100a4, Fanca, Slfn9, Hexd, Plac9, Cyp2d40, Rps12-ps9, Bst1, Arglu1,
Pan2, Krtap10-31, Enpp2, Saa4, Cd8a, Krt71, Mei4, Ift88, Mtcp1, Gm37601, Leng8, RP23-346N11.6, Ifi27l2a, Tespa1, Lyz1, Fus, Tbx3, Vps16, Postn, Sncaip, Gm29666, Atat1, Igkv8-28, H2-Eb2, Eln,
Gm42715, Cyp2j5, Tia1, Lingo1, Pcdhb12, Ms4a10, Edil3, Zkscan8, Ccdc62, Cpne5, Ice2, Cimip5, Gm37515, Ccl21a, Brca2, Krtap5-1, Gm7645, Fbxo24, Gm17907, Padi3, Gm12258, Wdfy1, Calhm4, Gm14391, Fam76b,
Cspp1, Tnrc6a, Gm2011, Krtap10-22, Zfp446, Vsig4, Srsf11, Atosa, Cdk5rap2, Gm21092, RP24-364D22.5, Lss, Krtap16-1, Snapc3, Sema3a, Atad5, Ttll6, Serpina1b, Gm13002, Gm31663, Gm43582, Gm42669, GM11032, Krt27, Gm12021,
Ankrd16, Krtap10-20, Tnfrsf1a, Ighd, Zgrf1, Fmo2, Gm7285, Prb1b, Ints6l, Khdc4, Gvin5, Cxcl13, Srsf5, Rspo3, Krtap10-4, Krtap12-20, Zfp945, Gm9821, Tnfrsf13c, RP23-56A14.7, Pax5, Rasgrp4, Gm21811, Or2y7, Igkv12-44,
Ccnt2, Cd180, Trub1, Gm8369, Mustn1, Cyp2d41-ps, 3830408C21Rik, Gm12209, Sult2a8, Pianp, Ptges, Pole, Krtap28-13, Gm10153, Pramel4, Krt82, Guf1, Dnmt1, Cyp26b1, Srrt, Gm43960, GM10038, Scnn1b, Gm43498, Mettl17,
Tnfsf13b, Ankrd26, Gm12424, Ppic, Krtap24-1, Pcdh11x, Isl1, Amn1, B430203G13Rik, 4930518I15Rik, Grem1, Ddx11, E2f7, Gm44223, Tfrc, A630073D07Rik, Plch2, 4933427I04Rik, Gcfc2, Timeless, Hapln1, Btg3, Gm45038, Gm9762, Upf3b

Gene list: Transcriptome Analysis Tnfr1-Knockout Colon GSE107933 1
Study: GSE107933
